Organism: Homo sapiens
Source: Harmonizome dataset LINCS L1000 CMAP CRISPR Knockout Consensus Signatures
Set type: gene perturbation
Association: gene-gene associations by differential expression of gene A following perturbation of gene B
Measurement: gene expression by L1000 assay

Increased expression (250):
TFF3 OLFM4 IGFBP5 FABP1 SPARCL1 CLCA1 TMT1A CDC42 CDC20 ZW10 SELENOP CENPE DEFA5 ARID4A F2RL1 C7 POLE2 SFRP1 CCNA2 UGT2B17 LMNB1 KCTD12 TFF1 RPIA ESR1
DEFA6 MGP CPE TSPAN7 RNASE1 MECOM THBS1 CA12 LAMP5 GPA33 HS2ST1 CDC45 HEPH CASP2 GINS1 FCGBP MUC2 PLN ICMT UBR7 DMBT1 SLC26A2 CEACAM5 DLGAP5 PBX1
SLC26A3 KIF20A CNN3 ITGA6 MAB21L2 REG3A F13A1 PTPRN2 NCAPG2 PBK SMC1A ANXA6 LEFTY1 ANPEP HNRNPA3 PLPBP INSIG1 ZG16 CFTR ANP32A SUB1 PLA2G2A LRIG1 MTUS1 CDH17
OIP5 MYH11 DHFR PPP3CA TRIP13 SPON1 TACC1 KIF15 GUCY2C PSD3 PLAT SRSF1 CEP55 RSBN1 HMGB1 XK PCK1 HADHA ACTG2 RPS6KA5 MFHAS1 NBPF10 RGS5 F2R H2AZ2
SCD5 CDKN3 RARRES1 TGFBR2 PLK1 CDC7 DUSP6 SSX2IP CD9 TMEM106C HOXC6 SLC12A2 CYTL1 PTCH1 SDC2 CDKN2C CES3 KRT20 ZNF652 PKP2 PRC1 NRGN GPM6A NUCKS1 NOX1
PRKAR2B PLS1 HMGCS1 EIF4G1 CEACAM7 HSD11B2 CCNB1 B3GNT1 SPC25 HELLS DEK FBXO21 ASPM KIF18B XIC NR3C2 FRZB KIF4A CD93 MATN2 DIRAS3 UBE2C PEG3 ASF1B KIFC1
SEC23A MEP1A CHN2 AHNAK GPSM2 RNF144A HMGCR ATP10B ANP32E NR5A2 RFC5 EDN3 LGR5 SPINK4 HNRNPM GUCA2A RBBP7 THYN1 DLK1 FAR2 DPYSL3 MAN1A2 ZFPM2 MACROH2A1 TMEM100
NOVA1 IARS2 SORL1 ACAT2 COL6A1 STT3A NCAM1 FBXO5 FKBP5 HMMR REG1B CDCA3 PCSK1 TFDP1 MEX3D CCNB2 LGALS4 ENO2 CCDC47 PAXIP1 PDGFRA MYBL1 CFD SYNE2 SUCLG2
HMGB2 DDHD2 KIF11 ATP2A2 MUC4 SYT1 PPP3CB RANBP1 IMPDH2 PRIM1 DLAT EIF2S3 SACS FGFR3 PPP1CC PAFAH1B1 CLDND1 RAPGEF5 SLC39A6 FERMT1 CSNK1A1 NCAPD3 APLP2 UNG ALDH1A2
NAT1 XPO7 GIPC2 TCF21 ENC1 COLEC11 PANK3 RESF1 ADORA2B BUB1 CHP2 VIL1 NUP37 VEZF1 FUBP1 DEPDC1 IGFBP2 ECT2 PER2 SDF2L1 CANX CKAP2 CD209 APIP PRKAG2

Decreased expression (250):
HSPA1A, AKR1C2, IFI44L, CRYAB, CHAC1, AKR1C1, GPR137B, CDKN1A, AZGP1, GPNMB, LAMP3, ATF3, PSCA, TACSTD2, FTH1, KYNU, RPS4Y1, RRAGD, UCHL1, HSPB8, AKR1C3, CHI3L1, PPP1R15A, CYP1B1, CYP4B1,
OXTR, HSPB1, GADD45A, TFPI2, ASNS, YBX3, MET, CXCL10, PLA1A, DHRS7, INHBA, VGLL4, LY96, PXDC1, MVP, TRIP6, IFIT1, SULT1C2, IER5, CXCL13, IFRD1, GABARAPL1, KRT14, PERP, FOLR1,
DUSP2, FGG, TIPARP, PLAAT3, TRIB3, IL7R, DUSP5, RND3, DKK1, DMTF1, BAMBI, SRC, P4HA2, LTF, HSPA6, CLIC3, KRT7, GALNT14, CITED2, TNFSF10, EIF1AY, ACSL1, RBM47, DEPP1, SLPI,
ISG15, CSRP2, NIBAN1, HMOX1, ASS1, CAPG, IRF7, OPN3, FMO2, DNAJB1, BUD31, ISG20, CHIC2, GAREM1, IFIT3, ETFB, KDM5D, BTG1, GUCY1A1, STAT4, RAI14, TUFT1, RGS1, H2AC6, TGFBI,
CXCL9, CD52, MAP1LC3B, ARPC1B, LIMCH1, VAMP8, BTF3P11, DSE, PPP1R3C, C1S, PHLDA3, TPD52L1, TSPO, HLA-DQA1, NAMPT, LTBR, SUPV3L1, IL1B, OSBPL9, BIK, INAVA, DNAJB2, SIK1, BHMT2, HERC5,
CHI3L2, ADRB2, GPX4, WARS1, PDZK1IP1, ELF3, POLR2D, CX3CR1, BLNK, MSMB, NEU1, GLRX, NRBF2, BTG3, HTATIP2, SCEL, TTC39A, PMAIP1, GPX1, GPC4, KL, IL1RN, NPC1, TRIM22, CD58,
ZNF394, SAT1, CCN3, ATP6V1G1, STX4, NEFH, ALDH3A1, HSPA2, IFI44, MX1, CLPX, TNFRSF21, WIPI2, TBC1D8, TNFAIP3, NXN, FIS1, GPR183, PSAP, RALA, GSDME, JMJD6, BAG3, ALDH2, TNIP1,
AKAP9, SLC7A11, AMIGO2, ZMAT3, RAB9A, LCK, ZFAND5, ACAA1, CEMIP, KLF6, KRT17, SPOCK1, OLR1, HPGD, PHLDA2, GULP1, DDIT3, JUNB, TIMP2, PTPRM, MLLT11, MLPH, IFIH1, GSTT1, SERPINB2,
QPCT, G6PD, COL11A1, TES, ORM1, CDC34, RIT1, FGA, UBFD1, GNAS, DRAM1, AVPI1, FOSL2, AHNAK2, OFD1, CTH, GRB7, YPEL5, ALDH3B1, ECM1, TCTA, LGALS3BP, RHOD, GRN, GDF15,
AKR1B1, DNAJC2, TXNDC9, UPP1, NRIP3, OAS1, TYMP, TM4SF1, FXYD5, PARP8, FYN, CTSL, KLHL24, TMEM140, YARS1, EGR2, TUBB2A, ALDH8A1, NR3C1, S100P, POLR2J, PLEKHF1, RFTN1, PLXNB2, ACP5

Gene list: AGK
acylglycerol kinase. The protein encoded by this gene is a mitochondrial membrane protein involved in lipid and glycerolipid metabolism. The encoded protein is a lipid kinase that catalyzes the formation of phosphatidic and lysophosphatidic acids. Defects in this gene have been associated with mitochondrial DNA depletion syndrome 10. [provided by RefSeq, Feb 2012] (NCBI Entrez Gene Database, 55750)
Link: https://ncbi.nlm.nih.gov/gene/55750
